Organism: Rattus norvegicus
Source: Enrichr library DrugMatrix
Set type: genes differentially expressed in rat or human cells and tissues after a compound
Resource: https://ntp.niehs.nih.gov/drugmatrix/

Up-regulated or higher (302):
Uap1l1, Spp2, Dusp5, Ren, Acta2, Cyp2c11, Scnm1, Ikzf5, Lamp1, Bdh2, Eif3h, Arl6ip5, Son, Tmem205, Ammecr1l, Msrb1, Oxa1l, H1f0, Uhrf2, RT1-DMb, Cisd1, Dusp2, Slc49a4, Tsku, Etnk1,
Apcs, Cxcl16, Bag3, Cryz, Btf3, Ltap1, Cox14, Swi5, Snx2, Gadd45a, Rpp14, Plac8, Lmbrd1, Slco1a8, Osgin1, Per1, Rdh16, Btg2, Itprid2, RGD1561181, Psma6, Psat1, Tagln2, Gstp1, Rps3a,
Mrpl42, Rbbp7, Mrpl9, Clpx, Bex3, Lama1, Mrpl30, Zfp354a, Nfe2l2, Tmem252, Nop9, Hspa4, Slc25a45, Wdfy1, Rad23b, Sertad1, Wbp2, Msmo1, Tprg1l, Plekhb2, Hopx, Tubb4b, Arpc1a, Atf3, Ndfip1,
Herpud1, Ppcs, Acsm2, Ptpn11, Stmn1, Fos, Hspa8, Ggh, Klf6, Stat3, Acat1, UGT1A6, Depp1, Lmcd1, Gpbp1, Cstb, Cbr4, Armcx3, Pfdn5, Ier2, Ndel1, Kmt5a, Rps17, Nat8f3, Pgap6,
Apoe, Psmb7, Eps8, Mrpl16, Pfdn1, S100a16, Glul, Krt7, Bhlhe40, Pecr, Kat5, Pef1, Adamts1, Laptm4b, Usp3, Park7, Atp5f1a, Cotl1, Calb1, Usp2, Gal, Agxt2, Slc25a33, Rps11, Eif5,
Ldha, Gdi2, C18h18orf32, Ndrg1, Wtap, Ripk4, Acadl, Dst, Txnip, Mrpl15, Mrps33, Selenoh, Nifk, Slc7a7, Sec11a, Retsat, Vmp1, Epcam, Cmbl, Adss2, Bzw1, Bnip3l, Pyroxd2, Fbln5, Selenof,
Slc6a8, Mmp11, Abhd17c, Gsta2, Rab5if, Nit1, Txn1, Rnls, Pttg1ip, Mapk6, Oser1, Cox19, Klf9, Tgm2, Camk2n1, Ackr3, Srsf5, Slc4a4, Lactb2, Atp6v1c1, Snx5, Dnpep, Akr7a3, Galm, Pnrc1,
Spsb1, Ntmt1, Cyp4a8, Trim28, Tnfrsf12a, Rarres2, Gnpnat1, Khk, Atp1b1, Clk4, RT1-Da, Sult1c2a, Crb3, Comt, Gstm1, Gsta3, Tmem51, Ubl3, Atp6ap2, Cebpd, Hprt1, Rhoc, Pgam1, Atp5po, Epb41l5, Rrp7a,
Ldhb, Gdf15, Rpl32, Ube2b, Eif2s1, Tns1, Rapgef5, Dcn, Rab17, Rps20, Fxyd2, Trappc1, Cdkn1a, Dpp7, Eci3, Gclc, Atp5mc3, Iah1, Emc3, Tmem256, Raly, Dnajb9, Eef1b2, Ctsl, Inmt,
Lyplal1, Ndufa10l1, Glb1, Acaa2, Nlgn2, Etf1, Ndufb5, Crem, Tgif1, Gstt3, Uso1, Arid2, Cxcl10, Eif2s2, Slc7a9, Palm2akap2, Eif4a1, Ifrd1, Cltrn, Ppp1ca, Arl1, Srrm2, Ccn2, Fbxo9, Glod5,
Pah, Phb2, Ddx6, Adipor2, Cul3, Atp6v0b, Tsc22d1, Grhpr, Mtmr11, Mrps23, Ndufb11, Folr1, Sar1b, Nr1h4, Cnot8, Gda, Chst10, Calml4, Sat2, Rpsa, B3GNT1, Srxn1, Fkbp5, Lypla1, Zfand6,
Dlc1, Cxcl11, Dusp8, Eml2, Cpq, Cndp1, Pgcka1, Pbld1, Adh1c, Tbca, G3bp2, LOC302085, Clcn1, Pdk2, Gatm, Kgd4, Macrod1, Dram2, Cyp51, Mtarc2, Rin2, Plat, Cpeb4, Banf1, Pts,
Bsg

Down-regulated or lower (298):
Mpdu1, Sypl1, Slc38a2, Dusp3, Washc5, Thap3, Col4a1, Gclm, Zeb1, Prkra, Zfp219, Eef2, Eif5b-ps1, Lyz2, Bri3, C13h1orf116, Bckdk, Gpx3, Slc6a12, Rnf5, Slc25a10, Ca3, Slc19a1, Cxcl12, Kmt2b,
Cidea, Alas2, Mrpl28, Acadm, Id3, Rpl10a, Cnot10, Micos10, Myh9, Cox10, Rbis, Afg3l2, Rnh1, Sptbn1, Igfbp3, Pnpla2, Skap2, Hao2, Wls, Ccdc47, Decr1, Golga7, Flna, Crtap, Slc22a2,
Ldhal1, Nsa2, Fabp4, Nid2, Ip6k1, Cxxc5, Aifm1, Lamtor2, Churc1, Nudt4, Wsb2, Hk1, Dapk1, Nudt7, Amfr, Tmlhe, Mxd4, Pccb, Hspa5, Plrg1, Tagln, Psmd2, Pdia4, Mpnd, Tardbp,
Kmo, Ibsp, Rps8, Pck1, Ucp1, Ivd, Uqcrh, Akr1b1, Galnt11, Tff3, Septin4, Cdipt, Guk1, Odc1, Sdcbp, Fmc1, C1qbp, Cfl1, Taldo1, Vdac3, Rack1, Marchf6, Esd, Defb1, Pgk1,
Sdhb, Nedd4l, Mdh2, Rpl6, Dhrs11, Pdia3, Atp5mc1, Cubn, Zfp36l1, Rpl10, Cela1, Tmed2, Cisd3, Tfam, Mapk8ip1, Hmgb1, Acadvl, G0s2, Ccdc12, Mfn2, Crym, Ppp1r1a, Fh, Cyp2e1, Fmo1,
Abhd14a, Ezr, Rfx7, Spp1, Kank1, Tspan3, Atp5f1c, Prodh2, Nr2f2, Sod2, Isca1, Eif4g2, Mavs, Sostdc1, Ndufa5, Etfb, Slc3a1, Rap1gap, Rere, Akr1a1, Dlat, Ankrd13c, Nme1, Pmpca, Rac1,
Dao, Dpp4, Clcnka, Nherf1, Ndufb7, Plpbp, Stk38, Nr0b2, Wdr13, Fyttd1, Snw1, Dars1, Rtl8a, Canx, Acsl4, Ndufv2, Mrfap1, Haao, Capn15, Ethe1, Acyp1, Thnsl2, Nit2, Fam149b1, Psma1,
Aldh6a1, Aspa, Psmb3, Xpo7, Maf, Prph, Zdhhc16, Smpd1, Ola1, Bckdhb, Arrb2, C13h1orf115, Vps25, Rhoa, Nme2, Suclg1, Reck, Irf7, Rab29, Clcc1, Uqcrc2, Lrp2, Psmc2, Vps51, Hmga2,
Tmem14c, Ak3, Slc37a4, Tmem223, Snrnp27, Hnrnpm, Tcp1, Acy1, LOC103690178, Kcna2, Lgals3bp, Hipk1, Rbm10, Akt1, Igfbp5, Tacr1, Pum3, Snn, Mogs, Nedd8, Rida, Rps15, Psme2, RGD1564906, Ints14,
Atrnl1, Cdc42, P4hb, Upb1, Fahd2a, Mgll, Atp5mc2, Mpc1, Serping1, Furin, Cycs, Cox5a, Hmgn3, Arl2bp, Rps6, Hnmt, Mrpl11, Use1, Popdc2, Hnrnpk, Anp32e, Dio1, Rb1, Pitpnb, Nek9,
Gsap, Vdac2, Tmem50a, Ahcy, Ndufb10, Itgb1, Nomo1, Sumo3, Hadhb, Anp32a, Egf, Cd74, Tmed9, Ankrd10, Hsd11b2, Slc25a30, Ccl6, Arl8b, Ephx2, Cs, Dynll1, Rpl23, Psma4, Smad5, Atp6v0e2,
Fth1, Klc1, Urod, Prelid1, Calm3, Adi1, Ppfibp1, Pi4ka, Stag1, Mrpl27, Anxa5, Sparc, Samm50, Thap4, Umod, Lage3, Map4k3, Atp5mf, Gamt, Coq8b, Mgp, Atp5f1d, Pfdn2

Gene list: Oxfendazole-1500 mg/kg in CMC-Rat-Kidney-5d
